# CPC005 VCAP 24H-karakoline-10.0

Organism: Homo sapiens
Source: Enrichr library LINCS L1000 Chem Pert
Set type: genes differentially expressed after treatment with a drug or compound
Resource: https://clue.io/

Up-regulated or higher (19):
ITGA8, GUF1, ALMS1, INF2, SNAP25, CRB1, APOF, NR0B1, ALOX5AP, P2RY14, EPB41L2, CUL9, ESR1, KLK10, NPDC1, IDH3A, ATG3, ING1, INVS

Down-regulated or lower (13):
- AGL (amylo-alpha-1,6-glucosidase and 4-alpha-glucanotransferase)
- B9D2 (B9 domain containing 2)
- C2orf68 (chromosome 2 open reading frame 68)
- CASP7 (caspase 7)
- CENPC (centromere protein C)
- CROCC (ciliary rootlet coiled-coil, rootletin)
- EML3 (EMAP like 3)
- EXTL1 (exostosin like glycosyltransferase 1)
- FAM13B (family with sequence similarity 13 member B)
- FRMPD1 (FERM and PDZ domain containing 1)
- FRZB (frizzled related protein)
- GAR1 (GAR1 ribonucleoprotein)
- GREM2 (gremlin 2, DAN family BMP antagonist)
